# LJP009 PC3 24H-GSK-1059615-0.37

Organism: Homo sapiens
Source: Enrichr library LINCS L1000 Chem Pert
Set type: genes differentially expressed after treatment with a drug or compound
Resource: https://clue.io/

Up-regulated or higher (92):
IRS1 KYNU PAPSS2 OS9 LXN WNT5A HLA-E THBS1 LAMB1 FEZ2 MAN2B1 DEPP1 ROBO1 VNN1 IGF1R LEPR FABP4 MBNL2 CTDSP2 YPEL5 LY75 UBQLN2 MAFF TGM2 ACTG2
ITGAV CST3 SLC2A10 GPATCH8 XIST CYP1B1 IRS2 CD59 VPS13B KCNN4 PRSS23 A2M TNFRSF21 TSPAN31 OSBPL10 TFPI PIK3IP1 NEAT1 TFF1 DIPK1A SGK1 SULT1A1 ERBB2 LAMA3 ITGB5
CCDC92 RAB31 AQP1 NET1 F3 ITGBL1 EAPP TM4SF1 TGFBI MAN1C1 CCN2 DYNLT3 CFD GAS6 CD302 ITPRID2 DPYD POLD4 TNS3 IGFBP2 FLRT2 PODXL C1RL VWF HDAC6
TXNIP TIMP3 TPP1 COL1A1 GRN DMD PDLIM5 GAA AGR2 PTPRK STAB1 PCOLCE ATP9A RGCC CEACAM6 CPS1 GRWD1

Down-regulated or lower (70):
- AGPAT5 (1-acylglycerol-3-phosphate O-acyltransferase 5)
- AK4 (adenylate kinase 4)
- ALDOA (aldolase, fructose-bisphosphate A)
- ANP32E (acidic nuclear phosphoprotein 32 family member E)
- AUTS2 (activator of transcription and developmental regulator AUTS2)
- BNIP3 (BCL2 interacting protein 3)
- CD24 (CD24 molecule)
- CD320 (CD320 molecule)
- CD69 (CD69 molecule)
- CDC20 (cell division cycle 20)
- CDC25A (cell division cycle 25A)
- CDC6 (cell division cycle 6)
- CELF2 (CUGBP Elav-like family member 2)
- CENPU (centromere protein U)
- CEP43 (centrosomal protein 43)
- CKS2 (CDC28 protein kinase regulatory subunit 2)
- CSE1L (chromosome segregation 1 like)
- CYCS (cytochrome c, somatic)
- DBI (diazepam binding inhibitor, acyl-CoA binding protein)
- DDX3Y (DEAD-box helicase 3 Y-linked)
- DTL (denticleless E3 ubiquitin protein ligase adapter)
- EIF5A (eukaryotic translation initiation factor 5A)
- FABP5 (fatty acid binding protein 5)
- FAM162A (family with sequence similarity 162 member A)
- FEN1 (flap structure-specific endonuclease 1)
- GINS1 (GINS complex subunit 1)
- GINS2 (GINS complex subunit 2)
- GPI (glucose-6-phosphate isomerase)
- H2AX (H2A.X variant histone)
- HILPDA (hypoxia inducible lipid droplet associated)
- HSP90AA1 (heat shock protein 90 alpha family class A member 1)
- HSPA14 (heat shock protein family A (Hsp70) member 14)
- HSPD1 (heat shock protein family D (Hsp60) member 1)
- IL13RA2 (interleukin 13 receptor subunit alpha 2)
- KAZN (kazrin, periplakin interacting protein)
- KIT (KIT proto-oncogene, receptor tyrosine kinase)
- KPNA2 (karyopherin subunit alpha 2)
- LMO4 (LIM domain only 4)
- LTF (lactotransferrin)
- MCM4 (minichromosome maintenance complex component 4)
- ME2 (malic enzyme 2)
- MLLT11 (MLLT11 transcription factor 7 cofactor)
- MMP12 (matrix metallopeptidase 12)
- MRPL3 (mitochondrial ribosomal protein L3)
- NPTX2 (neuronal pentraxin 2)
- PAICS (phosphoribosylaminoimidazole carboxylase and phosphoribosylaminoimidazolesuccinocarboxamide synthase)
- PCNA (proliferating cell nuclear antigen)
- PI3 (peptidase inhibitor 3)
- PLAAT3 (phospholipase A and acyltransferase 3)
- POLE2 (DNA polymerase epsilon 2, accessory subunit)
- PPIF (peptidylprolyl isomerase F)
- PROM1 (prominin 1)
- PSMG1 (proteasome assembly chaperone 1)
- RAD23B (RAD23 nucleotide excision repair protein B)
- RAD51C (RAD51 paralog C)
- RBP1 (retinol binding protein 1)
- RRAGD (Ras related GTP binding D)
- S100A2 (S100 calcium binding protein A2)
- S100A7 (S100 calcium binding protein A7)
- SFN (stratifin)
- SLC5A6 (solute carrier family 5 member 6)
- SNRPB (small nuclear ribonucleoprotein polypeptides B and B1)
- SPRR1A (small proline rich protein 1A)
- TFRC (transferrin receptor)
- TIMM8B (translocase of inner mitochondrial membrane 8 homolog B)
- TNFAIP6 (TNF alpha induced protein 6)
- TRIP13 (thyroid hormone receptor interactor 13)
- TTC39A (tetratricopeptide repeat domain 39A)
- TYMS (thymidylate synthetase)
- USP13 (ubiquitin specific peptidase 13)
